Organism: Homo sapiens
Source: Harmonizome dataset NIBR DRUG-seq U2OS MoA Box Gene Expression Profiles
Set type: drug perturbation
Association: gene-drug perturbation associations by differential expression of gene following drug perturbation
Measurement: gene expression by RNA-seq

Increased expression (2):
- RHOG (ras homolog family member G)
- CDC20 (cell division cycle 20)

Set: AA-85-KR83_0.1uM
Dose=0.1uM, methyl 5-[(E)-(tert-butylcarbamothioylhydrazinylidene)methyl]-1-(2,4-difluorophenyl)pyrazole-4-carboxylate, GPR35 antagonist targeting GPR35 (Novartis, 9581011)
Link: https://pubchem.ncbi.nlm.nih.gov/compound/9581011
